Organism: Homo sapiens
Source: Enrichr library RNAseq Automatic GEO Signatures Human
Set type: genes differentially expressed between conditions of a GEO RNA-seq study

Up-regulated or higher (250):
ABCG1, ABLIM1, ABTB1, AC104534.3, AC110615.1, ACSL6, ACVR1, ADTRP, AL513523.1, AL513523.2, AL592183.1, APOL2, ARHGAP12, ARID5A, ARID5B, ATP6V1G1, BCL2, BCL2L11, BCL2L14, BORCS6, BPGM, C11orf68, C16orf54, CAMK1D, CARINH,
CASP10, CASP8, CD247, CD28, CD37, CD52, CEP70, CFP, CLEC11A, COLQ, CPTP, CREBRF, CRIP1, CROCC, CSTB, CTSH, CTSO, CUX2, CXCR5, CYLD, DACT1, DBP, DGCR6L, DNAJC4, DYRK1B,
EAPP, EDA, EEIG1, EFHD1, EID2, EIF4E3, ETV6, EVI2B, FAAP20, FAM110A, FAM117A, FAM8A1, FBXL16, FBXL8, FCMR, FGFBP2, FKBP11, FLT3LG, FOXP1, FUT7, FXYD5, FXYD7, GBP1, GBP2, GBP4,
GBP5, GFUS, GIMAP1, GIMAP1-GIMAP5, GIMAP4, GIMAP5, GIMAP7, GP5, GPA33, GPR155, GPR171, GRAP, H2AC25, H4C9, HBP1, HCFC1R1, HMGN3, HSBP1L1, ICAM2, IFT38, IGF1R, IGHG1, IGHM, IGKC, IGKV1-5,
IGKV3-20, IGLC1, IGLC3, IL24, IL6ST, IL7R, IRF1, ITM2B, JCHAIN, KDM7A, KLF3, KRCC1, LAPTM5, LBH, LDLRAP1, LEF1, LGMN, LIMD2, LIME1, LMNTD2, LSR, LY9, LYL1, MAD1L1, MAN1C1,
MAST3, MAT2B, MEOX1, MIEN1, MKRN1, MLLT3, MOAP1, MXD4, MYH7, MZT2A, NCF1B, NCF1C, NCK2, NELL2, NPC2, NPDC1, NR1D2, NSUN5P2, NUAK2, OFD1, ORMDL3, OSBPL5, PACS1, PARP3, PATZ1,
PAXX, PCED1B, PCGF5, PCMTD1, PCMTD2, PCSK1N, PCSK6, PDE4B, PDP1, PEBP1, PIK3IP1, PIM2, PIP4K2A, PLAAT4, PLP2, PLXNA4, PMCH, PNRC2, PPARD, PPP1R3F, PQBP1, PRR29, PRXL2B, PSME1, R3HDM4,
RAB31, RARA, RCAN3, RETREG3, REXO2, RGMB, RGS1, RIN3, RIPK2, RNPEPL1, RP11-1094M14.8, RP11-298I3.5, RP11-434D12.1, RP11-641D5.1, RP11-756A22.7, RP11-762I7.5, RP4-583P15.14, RPL3P4, S100A10, SAYSD1, SDCBP, SELENON, SESN3, SETD6, SFN,
SH3BGRL, SLC35D2, SLC39A13, SNX20, SNX29, SNX9, SOCS2, SOD1, SOWAHD, SPOCK1, SSH3, STMN3, SYF2, TBCC, TBXA2R, TCF7, TECRP1, TENT5C, TJP3, TLE5, TMEM198B, TMEM63A, TMEM91, TNFRSF11A, TNFRSF14,
TNFRSF25, TRADD, TRAK2, TRAPPC1, TRAT1, TSC22D1, TTC22, TUBB4A, TYMP, UBD, UBR2, UBXN1, UGCG, VAMP5, VCPIP1, VSIG1, WDFY1, YPEL2, YPEL3, ZACN, ZBTB18, ZCCHC14, ZNF33B, ZNF652, ZNF688

Down-regulated or lower (250):
KCNQ5 BHLHE40 UBASH3B SLC25A24 UBE2G1 ITGAX MTMR2 RPRD1B RP11-80H18.3 VGLL4 CDC25A PANK3 IARS1 G3BP2 TNPO1 SEC23B SLC25A44 RGS16 SEMA4A GALNT8 PHLDA1 MAFG BLTP2 EXOC5 NUP133
TNFRSF8 CD40LG OSBPL10 ZMIZ1 ZBTB32 PELO PRKD3 PTGFRN CD58 PRMT5 FOCAD PFAS TNFAIP3 PEDS1-UBE2V1 EIF5 BRI3BP CTPS1 CNOT1 LAMB3 GOT1 CYFIP1 NUDT4P2 BTBD1 ZBED2 SURF4
NCEH1 GFM2 FASN NOMO1 JUNB SCAMP3 NFKB2 AC005943.2 PPIP5K1 PIGS RRM2B AP4E1 SLC29A1 CYSLTR1 TMEM64 SLC7A11 AC013264.1 KCNK5 SQOR MARS1 KSR1 GNA15 ITPRID2 RTCB GRAMD1B
MMP25 SEPTIN8 SARS1 KIF2A PPIF SFXN1 SLC35E1 SIRPG CS DCTPP1 DCP1A OSM IPO4 GFOD1 CAMK2D LSM12P1 NUDT4B TIMM17A GNA12 LIF ANAPC1 PXK XPO5 TPRG1 FKBP4
KCNC3 MCOLN2 SLC27A2 WDHD1 NUP155 MAPK6 LSM11 DNAJA4 CBS HIF1A STIL NRROS PERP BCAT1 PROB1 NME1-NME2 CANT1 SLC26A4 SLC39A14 ADAM19 KCNN4 ZNRF1 SLC7A1 STAT3 PROS1
MTHFD1L ENTPD1 FAM3C2P TESC PFKFB3 KBTBD8 CSTF2 APP NUP58 SYTL3 YRDC CHM HRH2 PTPN14 EIF4E LINC02693 NFKBIA FOXB1 CXCR1 ALDH1B1 METRNL FAR2 TRAF4 PPP1R16B PLS1
DUSP6 RHOC STK40 CCL22 DUSP22 CDCA5 MIEF1 TNFSF10 EIF1AXP1 SMIM3 TTLL4 ANKRD52 SLC31A1 VARS1 SLC35D1 WIPI1 CPM BIRC3 LZTS1 IFNG PNP TOE1 PNPT1 GGT1 DENND4A
CDK6 MTMR6 CAVIN3 IL2RA ARIH2 SLC2A3 FUT8 PRKCB TCP1 ARRB1 GART CHUK GEMIN4 ETF1 STK11IP PSME3 PIK3AP1 CTSC ORC1 RBBP9 FECH GFI1 CAD NDC1 NRIP3
HMGCR PCBP3 ITPR1 TCTN3 DLD ILF2 RAB11FIP5 URB2 VDR CORO1C TOR4A PHKA1 RUNX2 GTF2H3 SDC4 SERTAD2 ERI2 GARS1 FBXW9 THEMIS SLC7A5 POM121 DPP3 FAH DHX15
CMIP SLC1A4 CSF2 GPAT3 TFRC TDG MICAL2 TRIM25 ORC5 NEDD4 SEMA7A NINJ2 DUSP4 LARS1 NAPSA CCNA1 HIC1 CDKN1A EGR2 LRPPRC TRAF1 BZW1P2 PPFIBP1 IPO11 ELL2

Gene list: Cal-101 Akti Primed Traditionally GSE101497 2
Study: GSE101497
